Gene list: DTP3_HepG2/C3A
Species: Homo sapiens
Database: Harmonizome dataset Tahoe Therapeutics Tahoe 100M Perturbation Atlas
Description: DTP3 perturbation in HepG2/C3A cell line (Tahoe Therapeutics)
Set type: drug perturbation
Association: gene-drug perturbation associations by differential expression of gene following drug perturbation
Measurement: gene expression by RNA-seq

Increased expression (100):
EEF2, HSP90AB1, AKAP12, IGFBP1, MYH9, RPL3, RPS12, VEGFA, HIVEP2, PTTG1IP, GBE1, NPM1, SRRM2, ASPH, HNRNPA1, SPTBN1, DDIT4, KRT8, TNS1, RPL37A, HSP90AA1, PLOD2, KDM3A, RPL11, HSPA9,
SF3B1, PLEC, NDRG1, RPS6, SET, EEF1A1, DNAJC5, APLP2, MAP4K4, EFNA1, DSCAM, PTPRN2, HNRNPA2B1, HNRNPH1, ANKRD11, NFE2L1, SORL1, TMSB10, AGAP1, EIF4B, CRIM1, TNIP1, PPP1R15A, RPS3, HSP90B1,
B2M, RPL37, PEG3, ACSL5, TF, BRD4, NAP1L1, CCNY, LDHA, RPL9, HSPA8, NONO, FMNL2, TBC1D8, PRKAR1A, CEP250, INSIG2, AHSG, KDM4C, RPL31, RPS17, FAT1, GIGYF2, BHLHE40, SORBS1,
GSE1, PUM1, OPTN, SFTPA2, SOD2, INTS6, BZW1, FOXN3, DDX39B, EIF3A, ENO1, AFDN, MACF1, HNRNPR, HNRNPA3, NACA, BNIP3L, SLC2A1, JAG1, RAPGEF1, ABTB2, SLC41A2, GFPT1, ABCD3, ZMIZ1

Decreased expression (100):
SERPINA1, FN1, APOB, IGF2, EHBP1, GPC6, C3, GAPDH, ITGA2, ITGAV, VCL, SLC38A2, SERPINE1, SCD, NPAS2, TM4SF1, MAML2, DLC1, SLC6A14, FBF1, ACSL4, NKD1, GPAM, LMCD1, TRIM26,
BMPR2, PTCHD4, DCBLD2, ZBTB20, JMJD1C, EGR1, DNAH17, TIMP1, ITGB1, TMEM123, GPC3, FNDC3A, GK, STAU1, UBE2D2, SMURF2, RUNX1, A2M, GDF15, TM9SF3, PRAG1, PDGFB, ZNF644, MBNL3, CDH2,
FAM135A, RPS6KA3, CCL20, MRTFA, SNTB1, ERO1A, DOK6, VPS54, MYO1E, AFF4, FARP1, FRMD5, ANKRD1, STAT1, ARHGEF18, RAPGEF5, PLAC8, TGFBI, PTPRK, ELL2, OSMR, ZMYND8, BCL2L1, NCOA7, PDIA3,
GLG1, STK17A, UBASH3B, GNAS, DST, BPTF, LYZ, CAPZB, SLC20A2, RAI14, MALRD1, DENND4A, FILIP1L, SOX5, IER3, ARID2, LOX, SRGAP1, GCC2, ITPR2, NRIP1, FTH1, RNF213, PTPN12, SLC7A1
